# IL9

Organism: Homo sapiens
Source: Harmonizome dataset LINCS L1000 CMAP CRISPR Knockout Consensus Signatures
Set type: gene perturbation
Association: gene-gene associations by differential expression of gene A following perturbation of gene B
Measurement: gene expression by L1000 assay

interleukin 9. The protein encoded by this gene is a cytokine that acts as a regulator of a variety of hematopoietic cells. This cytokine stimulates cell proliferation and prevents apoptosis. It functions through the interleukin 9 receptor (IL9R), which activates different signal transducer and activator (STAT) proteins and thus connects this cytokine to various biological processes. The gene encoding this cytokine has been identified as a candidate gene for asthma. Genetic studies on a mouse model of asthma demonstrated that this cytokine is a determining factor in the pathogenesis of bronchial hyperresponsiveness. [provided by RefSeq, Jul 2008] (NCBI Entrez Gene Database, 3578)

Increased expression (250):
IGFBP2, TARP, HBB, CASP10, TSPAN8, LYZ, XIC, CHI3L1, ELANE, WT1, RAD23B, SMC1A, KLK6, MAP7, PRUNE2, CA2, NUSAP1, PDZK1IP1, PRPF4, SERPINE2, CLC, VCAM1, KLK8, S100P, POLR2I,
S100A12, CST7, LTF, MCOLN1, TCN1, P3H2, PRG2, CDC20, BMP4, AKR7A3, TFF1, DLGAP5, BIRC3, ARID4A, ACAT2, AZGP1, KLK10, NTS, NFKB2, LGALS4, BCL2A1, TMEM106C, HBD, BCL7B, SLAMF7,
CD320, LCN2, TPD52, COMP, SLC6A8, PRTN3, RNASE2, CALML5, SLC16A1, MPO, LGALS13, SLC3A1, ALDH1A1, MMP12, DPP4, ALDOB, RNASE1, ACP5, SOCS1, PON3, OIP5, DNAJA3, PKP2, FCER1A, AMDHD2,
NHERF1, MGAM, AOC1, CCNB2, LTB, HLA-DOB, DEFA4, CPA3, CHST2, SLC17A3, KLK7, AURKB, CIAO3, POF1B, NPR3, PRC1, IL15, IMPA2, OLFM4, CSF2RB, S100A8, ACE2, STAT4, SPON1, IL2RG,
CAV2, KLK5, STOML2, NMU, OSBPL10, HLA-DPA1, DNM1L, MMP7, TXNDC9, HEPH, HPGD, SULT1C2, IL32, PRF1, BIRC5, GUCY2C, CD200, IL13RA2, PDZK1, LPAR6, SLC5A6, MICU2, IL7, NDC80, CD8A,
FSCN1, RARRES2, NPM3, CALML3, DHCR7, YAP1, CXCL12, APOBEC1, GBA3, ANPEP, EPHX2, GATM, MS4A3, ADGRG2, PACSIN2, ACAA2, SKIC8, GIPC2, TMPO, CKS1B, CXCL11, NBL1, BGN, SRGN, NFE2L3,
ABCC4, TMEM176B, ENPP2, MNDA, KIF18B, CFI, TRIM14, CEACAM8, AZU1, HOXC6, SHMT2, CAMP, PDE4D, AHSP, PCK1, ZEB1, CASP1, VBP1, ACOT7, SPINT2, ANXA3, NKG7, LGALS2, BBOX1, KCNK5,
NQO2, CLEC10A, TNFAIP8, ESR1, KRCC1, GMPR, GBP1, PPP1R3C, CTSG, PKP4, SERPINB5, TPD52L1, CENPU, RANBP1, POLE2, AKR7A2, GLS, NEFH, GRAMD1C, EIF1AX, ADSL, TK1, ACSM3, AKR1B10, GZMA,
FCRL2, FCGR2B, CETN2, PRPF19, SORL1, GLB1L2, HSPA4L, KIF1B, SMPDL3A, ABLIM1, DHCR24, TM9SF3, PTPRZ1, TM4SF4, RNF19B, MTHFD1, ANXA6, PSMD3, BCL2L1, CD48, PTK7, MALL, PRKACB, LMNB2, SLC1A1,
PPA2, RHOB, RAD51, TYRO3, HOXB6, FABP1, GPX2, JCHAIN, MAD2L1, XK, SSBP3, PCSK1N, CYTIP, RACGAP1, LIG1, KIF11, IFRD2, MCM6, FANCG, MAMLD1, HCP5, DHRS11, AKR1C3, COXFA4L2, RBM38

Decreased expression (249):
RPS4Y1, GNAS, KDM5D, EIF1AY, FN1, TFPI2, DDX3Y, C3, MAGEA3, SRPX, STC1, IGF2BP3, LRRFIP1, IFI44L, ARMCX3, SNAP25, IL6, HEY1, ARHGEF6, SERPINB2, TNFRSF10B, TCTA, OXA1L, PROM1, IGFBP5,
ADH1B, CNTN1, USP9Y, HSPA1A, COL15A1, SERPINA3, WDR7, GNG11, MT1X, LMO2, SLC2A10, S100A2, CASP2, BEX1, SFRP1, ACKR3, APOLD1, GPRC5A, ANKRD11, STC2, F3, ADAMTS1, SLC35E3, CDKN1A, IFI6,
APOD, LRRC17, CXCL2, TLE1, UPK1B, CXCL8, ZBTB16, PAMR1, CXADR, SCGB2A2, PEG10, GABRP, GSDME, SGCE, SPARC, KRT19, ZIC1, PLPPR4, TIMM22, MX1, KLF9, EHD3, ADCY1, ENTPD3, MT1E,
MIR22HG, DSP, AKR1C2, FHL1, ASPH, LMO3, ATP1A2, CADM1, ZMAT3, KRT5, SERPINF1, SEMA5A, EGR1, EIF2S3, ABCA1, LAMB1, TICAM1, MFAP4, PDE8B, ARHGEF40, NUAK1, LAMA2, TGFBI, MYH11, KRT7,
OLFM1, IFI27, TGFBR3, ALDH1A3, RBM34, NRN1, MKNK2, PABPC3, SAT1, SPOCK1, STXBP2, GPM6B, LRIG1, GPX1, MAFG, DDX21, TRIM22, PHLDA3, EMP1, PLK2, TENT5A, ATP1B3, MBD2, MAOA, PFN2,
SASH1, ADAM10, SLC19A2, TTTY15, KIF3B, SYT17, SCPEP1, ATP6AP2, ISG15, GSTM3, GPC3, THOC2, AP1S2, BRD2, NAMPT, DNAJB2, PFKL, MXRA5, ASS1, NUDT9, TGM2, DUSP10, INPP4B, CACNA1A, CX3CR1,
KLHL24, GAD1, SLC35G2, CRK, TRIM44, OAS2, LAMC1, PODXL, SMAD3, MAGEA12, LEPROT, SPATS2L, MITF, PRDX1, INSR, YBX1, IL17RA, FTH1, SOX4, ZNF654, MEIS1, SYNE3, TNNC1, COL6A3, MAN2A1,
RGS4, RCAN1, XYLT1, C2CD2, LDOC1, ANXA5, MECOM, SMURF2, MEX3C, ATP9A, EYA2, PHYH, PLTP, TCF4, MAFB, EGFL6, SLC26A2, IER5, JAM2, ARL6IP5, NFIB, GOLGA8H, ZNF652, RELN, KCNJ2,
TMSB15A, LARP6, CD93, NFAT5, UBE2G2, SSBP2, SV2B, FOXG1, ELK3, ITM2A, ESF1, INHBB, ZNF281, KCNJ16, AKIRIN1, FZD2, IL1RN, SCNN1B, ARID5B, PER2, PABPC4, SGK1, RRAGA, AHR, TPBG,
CCNA2, HOMER1, MT1F, C14orf132, MAN2B2, SERPINB8, MPDZ, CLSTN2, ELF5, RAB11FIP1, CDC42SE1, CAMK2N1, BMAL1, DST, ATF3, GPNMB, AFP, MLPH, MSX1, SYBU, RNF7, PCDH8, ATRN, IRAG2

Link: https://ncbi.nlm.nih.gov/gene/3578
